Organism: Homo sapiens
Source: Harmonizome dataset LINCS L1000 CMAP Signatures of Differentially Expressed Genes for Small Molecules
Set type: small molecule perturbation
Association: gene-small molecule associations by differential expression of gene following small molecule perturbation
Measurement: gene expression by L1000 assay

Increased expression (97):
- 1060P11.3
- ACACA (acetyl-CoA carboxylase alpha)
- ACAT2 (acetyl-CoA acetyltransferase 2)
- ACLY (ATP citrate lyase)
- ACSL3 (acyl-CoA synthetase long chain family member 3)
- ADRB2 (adrenoceptor beta 2)
- ALDOC (aldolase, fructose-bisphosphate C)
- ARL6IP1 (ARL6 interacting reticulophagy regulator 1)
- ATP6AP1 (ATPase H+ transporting accessory protein 1)
- CD9 (CD9 molecule)
- CEMIP2 (cell migration inducing hyaluronidase 2)
- CETN2 (centrin 2)
- CLIC4 (CLIC family member 4)
- CRYBG1 (crystallin beta-gamma domain containing 1)
- CYP51A1 (cytochrome P450 family 51 subfamily A member 1)
- DDIT4 (DNA damage inducible transcript 4)
- DHCR24 (24-dehydrocholesterol reductase)
- DHCR7 (7-dehydrocholesterol reductase)
- DIAPH2 (diaphanous related formin 2)
- EBP (EBP cholestenol delta-isomerase)
- EFNB2 (ephrin B2)
- ELAPOR1 (endosome-lysosome associated apoptosis and autophagy regulator 1)
- ELOVL5 (ELOVL fatty acid elongase 5)
- ELOVL6 (ELOVL fatty acid elongase 6)
- EPCAM (epithelial cell adhesion molecule)
- ERG28 (ergosterol biosynthesis 28 homolog)
- FABP3 (fatty acid binding protein 3)
- FADS1 (fatty acid desaturase 1)
- FADS2 (fatty acid desaturase 2)
- FAXDC2 (fatty acid hydroxylase domain containing 2)
- FDFT1 (farnesyl-diphosphate farnesyltransferase 1)
- FDPS (farnesyl diphosphate synthase)
- FLNB (filamin B)
- FOXO3 (forkhead box O3)
- GDI1 (GDP dissociation inhibitor 1)
- GNAQ (G protein subunit alpha q)
- GREB1 (growth regulating estrogen receptor binding 1)
- HMGB3 (high mobility group box 3)
- HMGCR (3-hydroxy-3-methylglutaryl-CoA reductase)
- HMGCS1 (3-hydroxy-3-methylglutaryl-CoA synthase 1)
- HSD17B7 (hydroxysteroid 17-beta dehydrogenase 7)
- IDH3G (isocitrate dehydrogenase (NAD(+)) 3 non-catalytic subunit gamma)
- IDI1 (isopentenyl-diphosphate delta isomerase 1)
- IGL (immunoglobulin lambda locus)
- INSIG1 (insulin induced gene 1)
- JPT2 (Jupiter microtubule associated homolog 2)
- KCNN2 (potassium calcium-activated channel subfamily N member 2)
- LAMA3 (laminin subunit alpha 3)
- LDLR (low density lipoprotein receptor)
- LSS (lanosterol synthase)
- MFAP5 (microfibril associated protein 5)
- MSMB (microseminoprotein beta)
- MSMO1 (methylsterol monooxygenase 1)
- MT1E (metallothionein 1E)
- MT1F (metallothionein 1F)
- MT1G (metallothionein 1G)
- MT1H (metallothionein 1H)
- MT1HL1 (metallothionein 1H like 1)
- MT1X (metallothionein 1X)
- MVD (mevalonate diphosphate decarboxylase)
- NMU (neuromedin U)
- NPY1R (neuropeptide Y receptor Y1)
- NSDHL (NAD(P) dependent 3-beta-hydroxysteroid dehydrogenase NSDHL)
- PDGFA (platelet derived growth factor subunit A)
- PIK3IP1 (phosphoinositide-3-kinase interacting protein 1)
- PNRC1 (proline rich nuclear receptor coactivator 1)
- RAP1GAP (RAP1 GTPase activating protein)
- RDH11 (retinol dehydrogenase 11)
- RPS6KA2 (ribosomal protein S6 kinase A2)
- SC5D (sterol-C5-desaturase)
- SCD (stearoyl-CoA desaturase)
- SCNN1A (sodium channel epithelial 1 subunit alpha)
- SFN (stratifin)
- SFXN3 (sideroflexin 3)
- SLC2A6 (solute carrier family 2 member 6)
- SLC6A8 (solute carrier family 6 member 8)
- SLC7A1 (solute carrier family 7 member 1)
- SLC7A11 (solute carrier family 7 member 11)
- SNCA (synuclein alpha)
- SORL1 (sortilin related receptor 1)
- SOX4 (SRY-box transcription factor 4)
- SPINT2 (serine peptidase inhibitor, Kunitz type 2)
- SQLE (squalene epoxidase)
- SREBF2 (sterol regulatory element binding transcription factor 2)
- STAR (steroidogenic acute regulatory protein)
- STXBP1 (syntaxin binding protein 1)
- TM7SF2 (transmembrane 7 superfamily member 2)
- TMEM97 (transmembrane protein 97)
- TPM2 (tropomyosin 2)
- TRIB3 (tribbles pseudokinase 3)
- TSC22D1 (TSC22 domain family member 1)
- TSC22D3 (TSC22 domain family member 3)
- TUBA1A (tubulin alpha 1a)
- TUBB2A (tubulin beta 2A class IIa)
- TXNIP (thioredoxin interacting protein)
- VAT1 (vesicle amine transport 1)
- VGLL4 (vestigial like family member 4)

Decreased expression (94):
- ABCD3 (ATP binding cassette subfamily D member 3)
- AHR (aryl hydrocarbon receptor)
- AKR1B10 (aldo-keto reductase family 1 member B10)
- ALDOB (aldolase, fructose-bisphosphate B)
- ALOX5 (arachidonate 5-lipoxygenase)
- ANGPT1 (angiopoietin 1)
- ARHGAP29 (Rho GTPase activating protein 29)
- ARL4C (ARF like GTPase 4C)
- ATP1B1 (ATPase Na+/K+ transporting subunit beta 1)
- BAG2 (BAG cochaperone 2)
- BIRC5 (baculoviral IAP repeat containing 5)
- CA2 (carbonic anhydrase 2)
- CCND2 (cyclin D2)
- CCNE2 (cyclin E2)
- CD14 (CD14 molecule)
- CDC25A (cell division cycle 25A)
- CDC42 (cell division cycle 42)
- CDK1 (cyclin dependent kinase 1)
- CENPU (centromere protein U)
- CFB (complement factor B)
- CFH (complement factor H)
- CHI3L1 (chitinase 3 like 1)
- CHN1 (chimerin 1)
- CP (ceruloplasmin)
- CXCL8 (C-X-C motif chemokine ligand 8)
- CYP26B1 (cytochrome P450 family 26 subfamily B member 1)
- DPYD (dihydropyrimidine dehydrogenase)
- DTL (denticleless E3 ubiquitin protein ligase adapter)
- EFHD1 (EF-hand domain family member D1)
- FEN1 (flap structure-specific endonuclease 1)
- FGFR2 (fibroblast growth factor receptor 2)
- FOXF2 (forkhead box F2)
- GATM (glycine amidinotransferase)
- GGH (gamma-glutamyl hydrolase)
- GHR (growth hormone receptor)
- GINS1 (GINS complex subunit 1)
- GINS2 (GINS complex subunit 2)
- GLRX (glutaredoxin)
- GSTM3 (glutathione S-transferase mu 3)
- H1-2 (H1.2 linker histone, cluster member)
- HLA-DQB1 (major histocompatibility complex, class II, DQ beta 1)
- IFI44 (interferon induced protein 44)
- IGFBP3 (insulin like growth factor binding protein 3)
- ITM2C (integral membrane protein 2C)
- KCNJ2 (potassium inwardly rectifying channel subfamily J member 2)
- KCNJ8 (potassium inwardly rectifying channel subfamily J member 8)
- LIG1 (DNA ligase 1)
- MCAM (melanoma cell adhesion molecule)
- MCM10 (minichromosome maintenance 10 replication initiation factor)
- MCM2 (minichromosome maintenance complex component 2)
- MCM3 (minichromosome maintenance complex component 3)
- MCM4 (minichromosome maintenance complex component 4)
- MCM5 (minichromosome maintenance complex component 5)
- MCM6 (minichromosome maintenance complex component 6)
- MEA1 (male-enhanced antigen 1)
- MXRA5 (matrix remodeling associated 5)
- PCLAF (PCNA clamp associated factor)
- PCNA (proliferating cell nuclear antigen)
- PDGFRA (platelet derived growth factor receptor alpha)
- POLE2 (DNA polymerase epsilon 2, accessory subunit)
- POLR2L (RNA polymerase II, I and III subunit L)
- PTGIS (prostaglandin I2 synthase)
- RAB5IF (RAB5 interacting factor)
- RFC2 (replication factor C subunit 2)
- RFC4 (replication factor C subunit 4)
- RFC5 (replication factor C subunit 5)
- RGS2 (regulator of G protein signaling 2)
- RHOBTB3 (Rho related BTB domain containing 3)
- RND3 (Rho family GTPase 3)
- RPA2 (replication protein A2)
- RRM1 (ribonucleotide reductase catalytic subunit M1)
- RRM2 (ribonucleotide reductase regulatory subunit M2)
- RTP4 (receptor transporter protein 4)
- S100A8 (S100 calcium binding protein A8)
- S100A9 (S100 calcium binding protein A9)
- SAMSN1 (SAM domain, SH3 domain and nuclear localization signals 1)
- SAR1B (secretion associated Ras related GTPase 1B)
- SDC2 (syndecan 2)
- SKP2 (S-phase kinase associated protein 2)
- SMARCD3 (SWI/SNF related BAF chromatin remodeling complex subunit D3)
- SRP19 (signal recognition particle 19)
- SSR1 (signal sequence receptor subunit 1)
- TDO2 (tryptophan 2,3-dioxygenase)
- TFRC (transferrin receptor)
- TMPO (thymopoietin)
- TPD52L1 (TPD52 like 1)
- TRD (T cell receptor delta locus)
- TRIP6 (thyroid hormone receptor interactor 6)
- TSPAN6 (tetraspanin 6)
- TYMS (thymidylate synthetase)
- UGT2B15 (UDP glucuronosyltransferase family 2 member B15)
- UNG (uracil DNA glycosylase)
- ZEB1 (zinc finger E-box binding homeobox 1)
- ZWINT (ZW10 interacting kinetochore protein)

Gene list: BRD-K81169441_cerivastatin na_VCAP_24.0_h_10.0_um
